Set: Gallic acid_SNU-1
Species: Homo sapiens
Database: Harmonizome dataset Tahoe Therapeutics Tahoe 100M Perturbation Atlas
Description: Gallic acid perturbation in SNU-1 cell line (Tahoe Therapeutics)
Set type: drug perturbation
Association: gene-drug perturbation associations by differential expression of gene following drug perturbation
Measurement: gene expression by RNA-seq

Increased expression (100):
PDE4D PKM AHNAK EGFR PDGFC RPL3 POTEF ENO1 BNIP3 B2M EEF1A1 DSCAM TXNRD1 TBC1D5 STAT1 DUSP4 TMSB4X DYNC1H1 ADAM10 MYL6 PCBP2 VMP1 PYGB MICAL2 PPP1R9A
EIF4B ZBTB20 LDHA EEF2 PLK2 VCL HIVEP2 UHMK1 PITPNB ACTG1 PPP3CA HSPA5 ZFAND3 EZR TMEM65 MPP2 RPL4 PHC3 RAD21 EIF4G2 BCAS3 PARP14 ROCK1 RIGI SQSTM1
BBS9 NBAS PLEKHA4 ENO2 ITGB1 MED13L ADAR PICALM ADAM9 LOXL3 FAM13B ITSN2 TRAPPC9 AK2 HIPK3 OLA1 STAG2 TNIP1 UBE2D3 ASPH ANK2 RPS18 HSD17B12 ZZZ3 HNRNPA1
CEP250 NQO1 TPM3 ARL15 UBR4 GDAP2 GARS1 METTL15 CNNM2 NFKB2 ELOVL5 CRADD PPFIBP1 ATP9B FBXO7 SRSF4 RBFOX1 PAQR3 MIER1 NFE2L1 APLP2 GALNT1 EHBP1L1 DAND5 URI1

Decreased expression (100):
- RBMS3 (RNA binding motif single stranded interacting protein 3)
- PDE4B (phosphodiesterase 4B)
- B3GALT1 (beta-1,3-galactosyltransferase 1)
- CPED1 (cadherin like and PC-esterase domain containing 1)
- PTMA (prothymosin alpha)
- BMP10 (bone morphogenetic protein 10)
- TPT1 (tumor protein, translationally-controlled 1)
- GAPDH (glyceraldehyde-3-phosphate dehydrogenase)
- RPL35A (ribosomal protein L35a)
- RPS6 (ribosomal protein S6)
- SSBP2 (single stranded DNA binding protein 2)
- HSP90AA1 (heat shock protein 90 alpha family class A member 1)
- FOXP1 (forkhead box P1)
- CAMKMT (calmodulin-lysine N-methyltransferase)
- CCND1 (cyclin D1)
- INPP4B (inositol polyphosphate-4-phosphatase type II B)
- NFAT5 (nuclear factor of activated T cells 5)
- EPS8 (EGFR pathway substrate 8, signaling adaptor)
- NAP1L1 (nucleosome assembly protein 1 like 1)
- RPS8 (ribosomal protein S8)
- EFNA5 (ephrin A5)
- MTHFD1L (methylenetetrahydrofolate dehydrogenase (NADP+ dependent) 1 like)
- GLI2 (GLI family zinc finger 2)
- HSPH1 (heat shock protein family H (Hsp110) member 1)
- KPNB1 (karyopherin subunit beta 1)
- GNAS (GNAS complex locus)
- CUX1 (cut like homeobox 1)
- DLG1 (discs large MAGUK scaffold protein 1)
- NFIA (nuclear factor I A)
- MKI67 (marker of proliferation Ki-67)
- RPL19 (ribosomal protein L19)
- WSB1 (WD repeat and SOCS box containing 1)
- SLC1A3 (solute carrier family 1 member 3)
- MYOF (myoferlin)
- RPL9 (ribosomal protein L9)
- RPS24 (ribosomal protein S24)
- CALM2 (calmodulin 2)
- HSPB1 (heat shock protein family B (small) member 1)
- RPLP2 (ribosomal protein lateral stalk subunit P2)
- NFE2L2 (NFE2 like bZIP transcription factor 2)
- RRBP1 (ribosome binding protein 1)
- SPATS2L (spermatogenesis associated serine rich 2 like)
- AGAP1 (ArfGAP with GTPase domain, ankyrin repeat and PH domain 1)
- BCOR (BCL6 corepressor)
- GPHN (gephyrin)
- MYL12B (myosin light chain 12B)
- TCF7L2 (transcription factor 7 like 2)
- NPAS2 (neuronal PAS domain protein 2)
- TRIO (trio Rho guanine nucleotide exchange factor)
- NEBL (nebulette)
- CRPPA (CDP-L-ribitol pyrophosphorylase A)
- RPL34 (ribosomal protein L34)
- ASCC3 (activating signal cointegrator 1 complex subunit 3)
- GLI3 (GLI family zinc finger 3)
- RPL11 (ribosomal protein L11)
- PPM1L (protein phosphatase, Mg2+/Mn2+ dependent 1L)
- TJP1 (tight junction protein 1)
- IARS1 (isoleucyl-tRNA synthetase 1)
- SMC4 (structural maintenance of chromosomes 4)
- NIPBL (NIPBL cohesin loading factor)
- ZNF438 (zinc finger protein 438)
- NAV2 (neuron navigator 2)
- NT5C2 (5'-nucleotidase, cytosolic II)
- FBXO11 (F-box protein 11)
- RPLP1 (ribosomal protein lateral stalk subunit P1)
- RPL31 (ribosomal protein L31)
- RPS19 (ribosomal protein S19)
- SCD (stearoyl-CoA desaturase)
- RPL38 (ribosomal protein L38)
- PATJ (PATJ crumbs cell polarity complex component)
- RAB7A (RAB7A, member RAS oncogene family)
- TRERF1 (transcriptional regulating factor 1)
- ITSN1 (intersectin 1)
- MSI2 (musashi RNA binding protein 2)
- DPYD (dihydropyrimidine dehydrogenase)
- RBPJ (recombination signal binding protein for immunoglobulin kappa J region)
- ALDH1A2 (aldehyde dehydrogenase 1 family member A2)
- ARL4C (ARF like GTPase 4C)
- BMP2K (BMP2 inducible kinase)
- PDIA3 (protein disulfide isomerase family A member 3)
- PABPC1 (poly(A) binding protein cytoplasmic 1)
- EIF4G3 (eukaryotic translation initiation factor 4 gamma 3)
- RPL5 (ribosomal protein L5)
- RPL27A (ribosomal protein L27a)
- MON2 (MON2 regulator of endosome-to-Golgi trafficking)
- TEAD1 (TEA domain transcription factor 1)
- INTS6 (integrator complex subunit 6)
- EVI5 (ecotropic viral integration site 5)
- FLNB (filamin B)
- DOCK1 (dedicator of cytokinesis 1)
- RPS11 (ribosomal protein S11)
- UNC13A (unc-13 homolog A)
- CREB5 (cAMP responsive element binding protein 5)
- GALNT5 (polypeptide N-acetylgalactosaminyltransferase 5)
- ZNF609 (zinc finger protein 609)
- CCNH (cyclin H)
- ARL6IP1 (ARL6 interacting reticulophagy regulator 1)
- SBF2 (SET binding factor 2)
- RPL8 (ribosomal protein L8)
- PDE7B (phosphodiesterase 7B)
